Set: Riluzole hydrochloride_C32
Species: Homo sapiens
Database: Harmonizome dataset Tahoe Therapeutics Tahoe 100M Perturbation Atlas
Description: Riluzole hydrochloride perturbation in C32 cell line (Tahoe Therapeutics)
Set type: drug perturbation
Association: gene-drug perturbation associations by differential expression of gene following drug perturbation
Measurement: gene expression by RNA-seq

Increased expression (100):
- FN1 (fibronectin 1)
- IGFBP3 (insulin like growth factor binding protein 3)
- HIVEP3 (HIVEP zinc finger 3)
- LOC112694756 (uncharaterized LOC112694756)
- MT2A (metallothionein 2A)
- FMN1 (formin 1)
- CD74 (CD74 molecule)
- IMMP2L (inner mitochondrial membrane peptidase subunit 2)
- LEF1 (lymphoid enhancer binding factor 1)
- GPC6 (glypican 6)
- MDGA2 (MAM domain containing glycosylphosphatidylinositol anchor 2)
- FRMD4A (FERM domain containing 4A)
- NLGN1 (neuroligin 1)
- DCBLD2 (discoidin, CUB and LCCL domain containing 2)
- MYH9 (myosin heavy chain 9)
- TAGLN2 (transgelin 2)
- ACTN1 (actinin alpha 1)
- DST (dystonin)
- EEF2 (eukaryotic translation elongation factor 2)
- PRELID2 (PRELI domain containing 2)
- ITPR2 (inositol 1,4,5-trisphosphate receptor type 2)
- PPFIA4 (PPFI scaffold protein A4)
- MT1X (metallothionein 1X)
- BHLHE40 (basic helix-loop-helix family member e40)
- CD59 (CD59 molecule (CD59 blood group))
- SDC2 (syndecan 2)
- PHC2 (polyhomeotic homolog 2)
- TNNC1 (troponin C1, slow skeletal and cardiac type)
- DDX41 (DEAD-box helicase 41)
- SETBP1 (SET binding protein 1)
- ACTG1 (actin gamma 1)
- SRRM2 (serine/arginine repetitive matrix 2)
- ZYX (zyxin)
- NUMA1 (nuclear mitotic apparatus protein 1)
- NFKBIZ (NFKB inhibitor zeta)
- LRMDA (leucine rich melanocyte differentiation associated)
- HLA-C (major histocompatibility complex, class I, C)
- TMSB10 (thymosin beta 10)
- ITGA3 (integrin subunit alpha 3)
- NPAS2 (neuronal PAS domain protein 2)
- LDHA (lactate dehydrogenase A)
- HSP90AB1 (heat shock protein 90 alpha family class B member 1)
- CALD1 (caldesmon 1)
- PLEC (plectin)
- PPFIBP1 (PPFIB scaffold protein 1)
- EXOC4 (exocyst complex component 4)
- CENPF (centromere protein F)
- SERPINE2 (serpin family E member 2)
- VGF (VGF nerve growth factor inducible)
- RPL3 (ribosomal protein L3)
- YWHAG (tyrosine 3-monooxygenase/tryptophan 5-monooxygenase activation protein gamma)
- MSN (moesin)
- HNRNPA2B1 (heterogeneous nuclear ribonucleoprotein A2/B1)
- RAD51B (RAD51 paralog B)
- WWTR1 (WW domain containing transcription regulator 1)
- MACF1 (microtubule actin crosslinking factor 1)
- ITPR1 (inositol 1,4,5-trisphosphate receptor type 1)
- EIF4H (eukaryotic translation initiation factor 4H)
- PCDH7 (protocadherin 7)
- SFTPA2 (surfactant protein A2)
- AFDN (afadin, adherens junction formation factor)
- CAPRIN1 (cell cycle associated protein 1)
- SON (SON DNA and RNA binding protein)
- OSBPL10 (oxysterol binding protein like 10)
- MACROD2 (mono-ADP ribosylhydrolase 2)
- NRP2 (neuropilin 2)
- HNRNPA1 (heterogeneous nuclear ribonucleoprotein A1)
- PDIA4 (protein disulfide isomerase family A member 4)
- GSN (gelsolin)
- AHR (aryl hydrocarbon receptor)
- SRGAP2 (SLIT-ROBO Rho GTPase activating protein 2)
- RNF213 (ring finger protein 213)
- LGALS1 (galectin 1)
- SVIL (supervillin)
- OXR1 (oxidation resistance 1)
- STRIP2 (striatin interacting protein 2)
- PCLO (piccolo presynaptic cytomatrix protein)
- BABAM2 (BRISC and BRCA1 A complex member 2)
- UACA (uveal autoantigen with coiled-coil domains and ankyrin repeats)
- SYNM (synemin)
- CEP250 (centrosomal protein 250)
- B2M (beta-2-microglobulin)
- APP (amyloid beta precursor protein)
- GMDS (GDP-mannose 4,6-dehydratase)
- SMYD3 (SET and MYND domain containing 3)
- SPARC (secreted protein acidic and cysteine rich)
- RCAN1 (regulator of calcineurin 1)
- NAV1 (neuron navigator 1)
- VCL (vinculin)
- FLNA (filamin A)
- NONO (non-POU domain containing octamer binding)
- PDE10A (phosphodiesterase 10A)
- PRKD1 (protein kinase D1)
- TEAD1 (TEA domain transcription factor 1)
- NFE2L1 (NFE2 like bZIP transcription factor 1)
- EYA1 (EYA transcriptional coactivator and phosphatase 1)
- SOX13 (SRY-box transcription factor 13)
- ARHGAP5 (Rho GTPase activating protein 5)
- ASPH (aspartate beta-hydroxylase)
- SREBF2 (sterol regulatory element binding transcription factor 2)

Decreased expression (100):
GAPDH, HSPA5, MKLN1, ERO1A, GDF15, KMT2E, NDRG1, SCD, KMT2C, IFRD1, CDC73, PABPC1, NAMPT, VIM, MDM2, RBPJ, PTMA, POLR2A, IER3, ZNF292, NEDD4L, WSB1, RHEB, TANC2, KDM5B,
WDR45B, GNAS, FYN, CD109, FNDC3B, DCT, REV3L, PTK2, HSP90B1, PRKRIP1, FMNL2, NPR2, TIMP3, HELZ, TMEM123, COG5, RLF, GBE1, MARK3, CNOT2, NUP58, FBXO11, PAFAH1B1, RYBP, ZSWIM6,
TRIM2, RAB7A, HILPDA, COPA, CUX1, TPD52, UBE2H, RAB1A, NT5C3A, ARIH1, PHF21A, PTCHD4, SCARB1, RBMS3, SPDYA, RPS8, RNF24, LRRC23, ASH1L, RNF145, BRWD1, PAN3, NBAS, CERT1, UBC,
MEF2A, SLC25A36, MRTFA, LARGE1, SEC24A, FUS, ZFAND3, SETD5, PNPLA8, PKM, GOLGA4, TMEM263, PDIA3, FTL, SSBP2, KDM2A, GLG1, EPS8, SBF2, HIP1, TAC4, PTPRJ, NPEPPS, CDK14, SEC31A
